Gene list: PLCB3
Species: Homo sapiens
Database: Harmonizome dataset LINCS L1000 CMAP CRISPR Knockout Consensus Signatures
Description: phospholipase C, beta 3 (phosphatidylinositol-specific). This gene encodes a member of the phosphoinositide phospholipase C beta enzyme family that catalyze the production of the secondary messengers diacylglycerol and inositol 1,4,5-triphosphate from phosphatidylinositol in G-protein-linked receptor-mediated signal transduction. Alternative splicing results in multiple transcript variants.[provided by RefSeq, May 2010] (NCBI Entrez Gene Database, 5331)
Link: https://ncbi.nlm.nih.gov/gene/5331
Set type: gene perturbation
Association: gene-gene associations by differential expression of gene A following perturbation of gene B
Measurement: gene expression by L1000 assay

Increased expression (250):
MAP7, METRN, PROM1, SLC38A1, HOXC6, XPO7, ERMP1, CP, CXCL12, SLC27A2, PLK1, CDC20, SLC1A1, EPCAM, CDH3, SLC44A4, RARRES1, SCGB2A2, NVL, EFHD1, SPRED2, COG7, NR2F2, RAB25, DNAJC12,
BCL7B, BPHL, CLGN, GAL, TFF1, MAP3K5, PPM1H, SLC5A6, DIO1, FRS2, CDS1, ABAT, TPD52L1, SPINK2, IPO13, GALNT3, ADAM28, TENT5C, HCRT, ESRP1, GMDS, RRAGA, COBL, GAS1, TDO2,
TNC, FOXC1, PLAAT3, PEG3, KCNN2, CTBP2, ALDH8A1, APOD, CILP, TRAF4, TOX3, KCNJ15, DEGS1, TMEM45A, KAZN, SERPINE2, CST6, RAB4A, HOPX, PIP, PTP4A2, FMO1, PSD3, ADO, FRAT2,
GSTA1, CDCA4, NPR3, H2AX, TMT1A, H2BC5, ASRGL1, AQP3, LLGL2, SLC37A4, TPPP3, PDLIM3, HS3ST1, FBXL14, KIF22, MACROD1, NDRG2, ZDHHC11, INTS15, NFIB, PRPF4, RNF167, OXA1L, SERPINF1, AKR1A1,
IQCK, NUP85, CHP1, BASP1, FCER1A, S100A4, MAN1C1, GRB14, PRPF19, SF3B5, BLTP2, ADCY9, NKX2-2, PDZK1, FJX1, AMD1, ELP5, CYP39A1, TLCD3A, GPM6B, DAXX, SPAG6, SSX2IP, NME5, UBE2C,
MT1F, MYBL1, MYLIP, SNHG32, NUP210, ANXA6, GRHL2, DIAPH1, MSMB, THAP10, KLRK1, NCALD, FASN, GREB1, PCCB, VWA5A, RAD23B, ICA1, CITED2, AHSP, NPTXR, TRAPPC3, BID, VTCN1, IDH2,
CCR2, PLAAT4, LSM3, SCGB1D2, SKP2, ACTG2, MATCAP2, CC2D2B, SPA17, STEAP1, MAPT, GATA2, RMND1, CA2, FA2H, CRIP1, LY6E, NPIPB3, SLC15A2, HMGCS1, PLGRKT, ALAD, DKFZP586I1420, SCGB1A1, VNN1,
VCAN, RNASE2, PRC1, DCN, SETD5, PDZD8, LSR, PIP4K2A, C11orf21, REXO5, DNAJA1, FOXA1, PDGFRA, NIT2, SLC2A10, ELOVL6, GALNT12, VANGL1, RNH1, INPP5A, GALNT14, VARS1, EFHD2, AGBL5, KIAA0040,
PNMA8A, TBC1D30, DNM1, VCL, CLDN1, CPSF1, SUV39H1, SERPINA5, XPNPEP1, DTX4, NFYA, CYP4F3, MNS1, CCL5, CANT1, RAC3, RLIG1, ARPC1B, NUP153, LTF, BCLAF1, STEAP3, REEP1, GTF2I, PIN1,
PRKACB, UBE2G2, TXLNA, LMNB2, IGF2BP3, DAZAP2, SFPQ, GZMK, HBD, SHMT1, PRPS1, POLE2, CKS2, KATNA1, DDAH1, TSPAN1, TJP3, SCUBE2, ISG20L2, MLXIP, SORD, ARHGAP22, CFH, SPON2, OSR2

Decreased expression (248):
CCL20, TM4SF1, LY96, TLE1, CXCL14, EMP1, BMP2, PI3, IL1B, POU2AF1, SIRT3, AIM2, RPS4Y1, MDK, JCHAIN, EIF1AY, SPINK1, MMP12, RB1, SERPINB2, AKR1B10, LEF1, GNG11, MAGEA3, TNNC1,
IARS2, SAMSN1, ATF3, ISG20, CTSZ, ROBO1, SPRR1B, SPRR1A, TCL1A, CD55, HSPB1, S100A7, CEACAM6, GRK5, VWF, FZD6, PLS3, MTUS1, RHCG, EDN1, ZEB2, FOXO1, JAG1, BST2, KLF2,
APOLD1, MAL, ABCA1, CD53, CEACAM5, GLS, APOB, C1QA, NOTCH3, BRD4, PDZD2, IFI27, RCBTB2, CYTIP, KRT6A, FHL1, TCTA, SPRR3, CNTN1, TAC1, LSM5, PLCB1, NRCAM, APOBEC3A, ATP10B,
SPINK5, RUBCNL, HBEGF, TIMP3, MCTP1, EGR3, SOX17, ALDH1A1, ASPH, CD69, CEACAM7, LYPD1, IL1R2, ACTC1, DKK1, TNIP1, SPRR2B, MZB1, CRIM1, MOXD1, EGR1, SFN, HSPB7, YWHAZ, STAB1,
DNMBP, FBN2, LRRN3, BCL2A1, TEK, EHD2, TPM4, MAGEA12, DSTN, DSP, CLIC5, AKAP8, SDC4, TIMP2, CSF2RB, MET, PTP4A3, IGFBP2, IL6, CEP170, LAMB3, FGG, SRGN, DMD, H1-0,
CCNA2, GSTP1, DES, MARCKS, GABRE, CD93, SH3TC1, GM2A, LY6D, CCL4, CAVIN2, FOSL1, CD200, SLC7A11, SST, SPOP, SLC25A24, SRC, MSX1, RGS1, CAV1, PTPRM, CDKN1A, SARS1, LGALS4,
IL36G, S1PR1, ARFGEF2, STXBP6, DKK3, RGS5, CTSB, ZEB1, SPTBN1, PMAIP1, HK2, KLF7, S100A9, OLFM4, PCOLCE2, DEFB4A, ITPRID2, BNIP3, KLK12, ASNS, ICAM2, CKM, TRIM5, SP100, ITGA6,
TIPARP, KRT16, IL24, GAB2, CLASP1, FGFBP1, LCN2, TFF3, PSMD10, CXCL2, ISG15, ATOX1, SELE, MAGEA1, LRRC17, ATP6V1H, OSBPL10, ATP1A2, CNN3, EREG, PLEKHM1, ZNF706, TP53I3, MT2A, NEK7,
ZNF217, SERPINA1, GIMAP6, XAF1, G0S2, HSPG2, DDR2, TSG101, KRT6B, KDM5D, CD74, LPAR6, LIF, PGGHG, MEN1, CCN2, HBB, NDRG1, IL1RN, CLEC4A, SEPTIN10, JUP, GIMAP4, MALL, LPXN,
LGALS3BP, WIF1, RGS20, FABP5, CPB1, PRKCI, IL1A, MMP2, TNFSF4, ARMCX2, ZFAND5, FOXF1, CDH5, TMEM140, PMEPA1, CLTB, MMP1, GDF15, ACSL4, FLT1, DIPK1A, DFFA, UXS1
